# Gli2-Mediated Hh Niche Signals GSE103683 1

Organism: Mus musculus
Source: Enrichr library RNAseq Automatic GEO Signatures Mouse
Set type: genes differentially expressed between conditions of a GEO RNA-seq study

Up-regulated or higher (250):
Col14a1, Gm3173, P3h2, Gli1, Dkk2, Hs6st2, Evc, Cntln, Kcng1, Edil3, Runx1t1, Wif1, Lrrc17, Angptl2, Rhbdf2, Slitrk6, Kcnk3, Stard13, Slc12a4, Il33, Hhip, Tdg-ps, Fndc1, Tmem178b, Chst15,
Shisa3, Sned1, Gpc3, Rspo3, Col8a2, Cacna1h, Ndst3, Cdh11, Tiparp, Col9a2, Kcnip1, Unc5c, Efnb1, Sphk1, Lrrtm2, Or2y7, Phldb2, Cpxm1, Ephb3, Cd248, Dock9, Fap, Megf10, Nrep, Mmp11,
Hapln3, Zbtb44, Tacr2, Mtss2, Lrig3, Ano1, Arhgap6, Tgm2, Sema5a, Wnt9a, Igsf3, Wdr4, Col23a1, Adcy2, Pcdh18, Zfp781b, Ccbe1, Cxcl14, Gli3, Cdk14, Kcnk2, Dkk3, Gm8113, Fbxo32, Itih3,
Ak5, D430019H16Rik, Vash2, Tdg-ps2, Aldh1a2, Kif7, Pcp4l1, Glt8d2, Tcf21, Pag1, Clip3, Rbm46, Vldlr, Fbln7, Chrdl2, Shc2, Trabd2b, Sertad4, Dtx4, Ntn1, Gprc5b, Adamts2, D630003M21Rik, Sema3a, Col16a1,
Rasl11b, Fgfr2, Loxl1, Kctd15, Prdm6, Otof, Ptch1, Mdga1, Cxcl12, Lum, Pou3f1, Rspo2, B3gnt9, Rcn3, Adamts19, Dzip1, Akap12, Synj2, Sulf2, Setbp1, Podxl2, Col11a1, Ttc8, Xylt2, Bmp3,
Numbl, Igdcc4, Tbc1d24, Thbs4, Cacng7, Arhgap28, Tiam1, Adamts8, Ptch2, Arsi, Kcnd3, Trio, Zfp521, Foxf1, Fancc, Zfp184, Fcrl2, Bmper, Cckar, Ehbp1, Gm15772, Epdr1, Aspn, Gli2, Cpa3,
Zfp383, Mab21l2, Ctxnd1, S1pr2, Thsd4, Svep1, Cntnap1, Fzd7, Slc22a21, Tshz3, Cttnbp2, Tgfb3, Adgrl3, Sfrp1, Sncaip, Igsf10, Plscr4, Pard3b, Foxd1, Pdgfc, Fibin, Fut2b, Mrc2, Zfp354c, Msc,
Pknox2, D430041D05Rik, Epha8, Tmem45a, Amigo2, Vcam1, Adam23, Brca2, Plekho2, Mfap4, Srpx, Vegfd, Oaf, Islr, Zfp382, Cntn3, Rassf8, Lgi2, Vstm4, Shisal1, Prom1, Zeb2, Gm6685, Pde5a, Ccn4,
H2ac12, Syne1, Ift80, P3h3, Zfp945, Cacna1d, Nrtn, Lama2, Rspo4, Adamts7, Fndc3c1, Fzd1, Fgf2, Srgap3, Vwc2, Scara3, Ncam1, Gpc6, Emilin3, Srpx2, Ibsp, Sardh, Igf1, Angpt4, Ltbp2,
Cacna1g, Tgfbr3, Plekhh2, Ngb, Gstt1, Cpne5, Plppr5, Bmp1, Tpbg, Foxl2, LHFP, Fblim1, Slc4a10, Smo, Ninl, Sesn3, Dcn, St8sia2, Ism1, Zfp503, Ogn, Cobl, Angptl1, Dact1, Cand2

Down-regulated or lower (250):
2200002D01Rik Abcc3 Abhd17c Acss2 Adgrg5 Adh1 Agr2 Akap19 Akr1c19 Aldh1l1 Amn Anxa8 Apol7c Arhgap27 Atoh1 Atp10b Atp12a Atp1b1 Atp2a3 Atp2c2 Atp6v0c-ps2 B3galt5 B3gnt3 B3gnt7 BC030870
Bcas1 Bcl2l14 Bcl2l15 Bex4 Bspry C1qa Ca2 Calml4 Capn9 Cblc Cd177 Cd74 Cd82 Cdh1 Cdkn1a Cdx1 Ceacam1 Chchd10 Chodl Chst4 Prn Cib1 Cisd3 Ckmt1 Clca1
Cldn23 Cldn3 Cldn4 Cldn7 Cldn8 Coxfa4l3 Cracdl Crip1 Cxcl16 Cyb561 Cystm1 Degs2 Depp1 Dhrs11 Dsg2 Dysf Ebp Ehf Elf3 Epb41l4b Epcam Ern2 Esrp1 Esrp2 Esrra
Exoc3l2 Fam3b Fdps Fgfbp1 Flt1 Foxa1 Fut2 Gale Galnt12 Galnt3 Gatm Gcnt3 Gipc2 Gja1 Gm14292 Gm14681 Gm3055 Gm8221 Gmds Gne Gnpda1 Golm1 Gpa33 Gpr15lg Gpx2
Grhl2 Grtp1 Gsdmc4 Gsto1 Gstt2 Gstt3 Gsr Gvin-ps3 Gvin1 Gvin3 H2-Aa H2-Ab1 H2-DMa H2-Eb1 Hepacam2 Hnf1b Id1 Ifi30 Ihh Ildr1 Inava Insig1 Itgax Jaml Junb
Jup Kcnk1 Klk1 Krt18 Krt19 Krt7 Krt8 Larp1b Ldlr Lgals2 Lgals3 Limk2 Lsr Lss Mal2 Mapk13 Mboat1 Mgst2 Mien1 Mmp10 Mptx1 Mpzl2 Ms4a8a Msln Msmo1
Muc2 Muc3a Mvp Myh7 Myo5c Neurl3 Nhsl3 Noxo1 Nr1h4 Nxpe5 Ormdl2 Paqr5 Pcbd1 Pde8b Pdlim1 Pdzk1ip1 Pgcka1 Pgk1-rs7 Pglyrp1 Phgdh Pkp3 Pla2g7 Plbd1 Plekhd1 Pllp
Plvap Pmm2 Ppif Ppp1r1b Procr Prr13 Prr15l Prss32 Prss8 Psd4 Ptgdr Ptger4 Pyy Rab11fip1 Rab25 Rab3d Rbm47 Rbpj-ps3 Rgn Rgs1 Rhbg Zfp36 Rnf152 Rnf208 Rps3a2
Rps3a3 S100a1 Saa1 Sack1e Satb2 Scin Scml4 Sema4g Sh2d4a Sigirr Slc12a8 Slc16a1 Slc17a5 Slc26a1 Slc37a1 Slc37a2 Slc52a3 Slc5a8 Slc6a14 Slc9a2 Smagp Snx8 Spdef Spink1 Spink4
Spint1 Spint2 Sprr2a2 St14 Stap2 Stard10 Stx3 Sult6b2 Sval1 Syngr2 Tff3 Tifa Tmprss2 Tpd52 Trim30d Tspan1 Tspan13 Tspan8 Ttc39a Tuba4a Ugt1a8 Ugt2b34 Ush1c Vsig1 Zg16

Study: GSE103683
